Organism: Homo sapiens
Source: Harmonizome dataset Tahoe Therapeutics Tahoe 100M Perturbation Atlas
Set type: drug perturbation
Association: gene-drug perturbation associations by differential expression of gene following drug perturbation
Measurement: gene expression by RNA-seq

Increased expression (100):
CYP3A5, VCL, STK24, LMO7, GCNT3, TNFRSF21, ERRFI1, RTN4, HIVEP2, SPRED2, PLAUR, SLC2A1, ARHGAP32, NFAT5, MCL1, SMAD3, MYO6, JMJD1C, SLC45A4, DSCAM, MYH9, ANXA11, ITPRID2, GBE1, VMP1,
ACTN4, B4GALT5, B2M, MSN, FRY, SEPTIN9, HKDC1, PRELID2, TMEM41B, NAMPT, ACSL3, ANKRD11, RAD51B, TM9SF3, TBL1XR1, IL6ST, SEMA4B, CTNND1, ST14, GPRC5A, TXNRD1, RABGEF1, SAMD12, FNDC3B, BCL2L1,
STAT3, SMOX, LIPH, ABTB2, LRRFIP1, PLOD2, DST, CHKA, SNTB1, ANKRD10, CTTNBP2NL, FBXW7, DSPP, PPP3R1, ITGB1, HECTD1, MGAT5, PPL, WDFY3, PTEN, NPC1, KDM6A, ELF2, ZNF292, FNIP1,
CDK19, MYH14, CCSER1, VEGFA, EIF4B, SLC20A2, RBM47, BCAR3, EIF3A, ZMYM2, WASL, EPB41, PTPN12, ARGLU1, NCOR2, RHPN2, PDE4D, KCNK1, USP54, TANK, AATF, MAPK8, OGA, PPARG, TNS1

Decreased expression (100):
- FTL (ferritin light chain)
- GAPDH (glyceraldehyde-3-phosphate dehydrogenase)
- RPLP1 (ribosomal protein lateral stalk subunit P1)
- HSPA5 (heat shock protein family A (Hsp70) member 5)
- TPT1 (tumor protein, translationally-controlled 1)
- HSP90B1 (heat shock protein 90 beta family member 1)
- RPL23 (ribosomal protein L23)
- RPS19 (ribosomal protein S19)
- RPS6 (ribosomal protein S6)
- LOC112694756 (uncharaterized LOC112694756)
- FTH1 (ferritin heavy chain 1)
- TMSB10 (thymosin beta 10)
- PTMA (prothymosin alpha)
- RAD21 (RAD21 cohesin complex component)
- RPS8 (ribosomal protein S8)
- RPL35A (ribosomal protein L35a)
- RPLP0 (ribosomal protein lateral stalk subunit P0)
- RPL11 (ribosomal protein L11)
- AHNAK (AHNAK nucleoprotein)
- PDIA3 (protein disulfide isomerase family A member 3)
- RPS5 (ribosomal protein S5)
- KRT18 (keratin 18)
- RPS16 (ribosomal protein S16)
- S100A10 (S100 calcium binding protein A10)
- RPL27A (ribosomal protein L27a)
- RPL34 (ribosomal protein L34)
- RPS3 (ribosomal protein S3)
- S100A6 (S100 calcium binding protein A6)
- TAF1D (TATA-box binding protein associated factor, RNA polymerase I subunit D)
- RPL19 (ribosomal protein L19)
- FBXO32 (F-box protein 32)
- ANXA2 (annexin A2)
- CANX (calnexin)
- LDHA (lactate dehydrogenase A)
- RPL12 (ribosomal protein L12)
- NDRG1 (N-myc downstream regulated 1)
- ACTG1 (actin gamma 1)
- AGR2 (anterior gradient 2, protein disulphide isomerase family member)
- RPL28 (ribosomal protein L28)
- HSPD1 (heat shock protein family D (Hsp60) member 1)
- RPL8 (ribosomal protein L8)
- RPS11 (ribosomal protein S11)
- EIF1 (eukaryotic translation initiation factor 1)
- RPS24 (ribosomal protein S24)
- RPLP2 (ribosomal protein lateral stalk subunit P2)
- RPL18 (ribosomal protein L18)
- RPS13 (ribosomal protein S13)
- HMGA1 (high mobility group AT-hook 1)
- RPS21 (ribosomal protein S21)
- PPDPF (pancreatic progenitor cell differentiation and proliferation factor)
- PABPC1 (poly(A) binding protein cytoplasmic 1)
- FOSB (FosB proto-oncogene, AP-1 transcription factor subunit)
- RTN3 (reticulon 3)
- EMP1 (epithelial membrane protein 1)
- RPS25 (ribosomal protein S25)
- RPL13A (ribosomal protein L13a)
- RACK1 (receptor for activated C kinase 1)
- ASTN2 (astrotactin 2)
- GNAS (GNAS complex locus)
- RPL26 (ribosomal protein L26)
- HMGB1 (high mobility group box 1)
- PDIA4 (protein disulfide isomerase family A member 4)
- KDM3A (lysine demethylase 3A)
- EXPH5 (exophilin 5)
- LYZ (lysozyme)
- RPL9 (ribosomal protein L9)
- TPI1 (triosephosphate isomerase 1)
- RPL7 (ribosomal protein L7)
- P4HB (prolyl 4-hydroxylase subunit beta)
- ARF1 (ARF GTPase 1)
- KRT20 (keratin 20)
- PELI1 (pellino E3 ubiquitin protein ligase 1)
- EPCAM (epithelial cell adhesion molecule)
- RPL30 (ribosomal protein L30)
- UBC (ubiquitin C)
- MYL12B (myosin light chain 12B)
- ARL6IP1 (ARL6 interacting reticulophagy regulator 1)
- MBNL2 (muscleblind like splicing regulator 2)
- RRBP1 (ribosome binding protein 1)
- RPL32 (ribosomal protein L32)
- MORF4L2 (mortality factor 4 like 2)
- TMEM123 (transmembrane protein 123)
- YWHAB (tyrosine 3-monooxygenase/tryptophan 5-monooxygenase activation protein beta)
- RPS23 (ribosomal protein S23)
- RPS12 (ribosomal protein S12)
- RPL35 (ribosomal protein L35)
- RPS4X (ribosomal protein S4 X-linked)
- RPL31 (ribosomal protein L31)
- HM13 (histocompatibility minor 13)
- JUN (Jun proto-oncogene, AP-1 transcription factor subunit)
- KLF6 (KLF transcription factor 6)
- DNAJC3 (DnaJ heat shock protein family (Hsp40) member C3)
- RPS20 (ribosomal protein S20)
- SQSTM1 (sequestosome 1)
- UBE2B (ubiquitin conjugating enzyme E2 B)
- LMNA (lamin A/C)
- ATF3 (activating transcription factor 3)
- NF1 (neurofibromin 1)
- SLC12A2 (solute carrier family 12 member 2)
- RPL36 (ribosomal protein L36)

Set: Indacaterol (maleate)_HT-29
Indacaterol (maleate) perturbation in HT-29 cell line (Tahoe Therapeutics)
